Organism: Homo sapiens
Source: KnockTF
Method: differential expression after knockdown or knockout of a transcription factor or cofactor; direction is not given

Most changed genes, in the source's order (500):
MAGEA2, GDF15, GABBR2, LIN7A, CDKN1A, MUC16, KLHDC7A, ENAM, ACHE, EPPK1, LAMC3, ZNF711, XCR1, C6orf47, CACNA1C, TNNT3, SORCS2, PLXNB3, NLRP4, SFN, MATN3, KITLG, BTBD19, THRB, AHNAK2,
MYBPHL, FXYD2, AXL, KRTAP10-7, LY6D, SYT8, KRT18, NHS, SLC44A3, RFPL1, PDGFRB, SLITRK6, FXYD3, SNAI2, GLDN, GBP1, APOBEC3H, SDK1, SLC9A9, LRP4, C11orf21, TP53I3, SPMIP2, ZNF705A, S100A16,
CBFA2T3, PCDHGC4, PLEK2, AHSG, ST18, ABCC8, PKP3, ZSCAN10, KLK15, SECTM1, PGF, EMB, COL9A2, ALDH1A3, SLC2A12, MMP19, KCNH2, CYP4F2, NR1I2, EMP1, SLC26A10P, FIMP1, SMTNL2, OTOF, AMPH,
TM4SF1, DQX1, TRIB2, ATP2B2, TMEM63C, PARM1, COL4A6, EDN2, MRC2, TRIM22, GPC5, PKD2L1, TSNAX-DISC1, DPEP1, CBS, TP53INP1, ADAM23, RAD21L1, DYNLT4, CAV1, DDR1, NACAD, FAM178B, MYBPC1, FGF21,
TLX2, ZDHHC19, COL25A1, TSPAN1, TENT5D, DSG2, SPNS3, LAMC1, MMP1, SIGLEC1, NLRP1, PZP, CD163L1, ATP9A, CSTA, ZDHHC2, MAP3K9, FDXR, HLA-DOA, KCND2, LILRB1, TULP2, CDO1, PLK2, CHRM3,
C10orf53, MAT1A, EIF4E3, SPAG11A, PXDNL, ANXA8L1, PON3, EPS8L3, NMU, RNF144B, TNFRSF14, EDA2R, GRIN2C, RBP2, CYGB, SERPINA3, KANK3, BTG2, RGS16, PDE4C, KCNG3, STX11, HOOK1, DNER, EPSTI1,
EGLN3, KIF1A, CHST10, NID1, LGALS3BP, NLRX1, LAPTM5, CD70, GJA4, FCGBP, ABCB1, APOD, ANTXRL, PRODH, MDM2, CACNG7, ZNF518A, UROC1, RGS14, GSDMC, SNTG1, POU3F1, CD300LG, TAL1, H3C6,
TNFRSF11A, TRIM29, MMP10, F5, ENPP5, ARHGEF15, SYTL3, CNGA4, ASB15, SDC4, SEMA3E, FST, HES2, SERPINA4, H4C16, SATB1, KCNJ2, DOK7, VAMP5, PMCHL2, PTPRCAP, MAGEB2, NOS2, CYP17A1, JDP2,
CASQ2, GRIA3, UNC45B, IPCEF1, MBNL3, SLC12A1, TDRD12, CP, SESN1, ESPN, CCDC141, EPB41L3, RPL31P11, TAC3, TNFSF9, SPTB, HLA-DPA1, PCDH20, H1-3, PRKCG, SLC36A4, ADAMTS7, TACR1, AHSP, MMP2,
SPMIP6, CLDN10, KASH5, H2AC15, SERPINA6, SCN4A, MYBPC2, RNF175, CYRIA, ARHGEF3, CYP1A1, PHLDA2, TMEM132E, C10orf105, RAMP1, SASH3, TMEM170B, COL4A2, C1orf115, ANGPTL5, FEZF2, CLDN19, FNDC5, SPOCK1, ZIK1,
MYOF, CTRB2, KCNIP3, NMNAT3, RAB9B, GJB5, RPS27L, CCDC154, COL13A1, GADD45A, DDX4, ACTA2, ENC1, FRAS1, ANO9, RS1, GPX1, PLK3, PTPRQ, ZNF229, ALOX15B, INPP5D, PGA3, DLX4, H2BC11,
SPDYE4, TMEM191A, PAX1, SLC2A2, AFP, CES1P2, C9orf152, CHRM4, WSCD2, PHLDA3, TRPM1, BEGAIN, ACTL8, OR9Q1, GPR179, BASP1, GRIP2, XKRX, HEPACAM, GALNTL6, CIBAR2, HBA1, CLIC5, NMNAT2, VSTM2A,
CTSF, SOX5, PHYHIP, SACK1A, MAML1, TMEFF2, TYROBP, CLSTN2, ANKRD33B, FIGNL2, C1QL4, RNF150, CALD1, LRTM2, C8orf74, DOCK2, TMPRSS7, LINC03040, DEFB122, TPPP2, TSC22D3, SGCA, CD5, KRT16, CA10,
HEG1, STING1, TM6SF2, ALB, FHIT, TRIM31, CUX2, AGPAT1, OR52H1, RASSF9, ANKRD30BL, ALG1L1P, SPAG16, CDYL2, CAMK2A, TNFRSF17, IL15, PAX5, DPYSL5, SORBS2, TSHR, FGF12, CES1, DNAAF19, SH3TC1,
GALNT13, DDX43, GAS2, C10orf62, GARIN2, PSG4, FOXN4, PANX3, DAB2, ANKRD26P1, FRMD3, TRANK1, MFNG, AIM2, MTRNR2L6, ACE2, CFH, NOD2, CTAG1B, PTPRN, DDX60, LCTL, FOXD4L4, KCNN4, C1QTNF7,
EPHA10, CCL17, NALF1, DDI2, HK3, PADI4, CHRDL2, PROCR, COL6A2, HOXA13, SNRPN, HGFAC, PLD4, DIRAS3, HBA2, RNF208, ENPP2, GHSR, PLEKHG4B, TRIAP1, PRSS54, CLVS1, ENPP3, H2AC7, EMILIN3,
H4C1, GPRIN2, CD248, KRTAP10-6, VWF, MYOM2, TMEM102, DUOX2, ZNF367, PLAAT5, SFTA3, FSD1, ADRA2B, OR51I2, CYTIP, LRRC32, TP73, DKK3, DDB2, VCY1B, VCY, SUSD4, RORB, SERPINA5, PNMA3,
SHISA3, TTC23L, SLC7A4, DNAH10, CDH12, LFNG, CALCB, FAM111B, CGB2, CD177, KRTAP5-8, HHATL, SLC8A2, MGAT4C, KIAA0040, MAGED4B, YPEL3, TMC8, TMEM215, SBSN, COL16A1, PLXNA3, ADAMTS12, ISM2, CD28,
SLURP1, ARNT2, PRM3, DACH2, LRATD1, CYP1B1, IGF2, PCDHGB2, SLC46A2, ZNF385A, SYCE1L, PRRT2, VEPH1, GNAT2, UGT2B15, STXBP5L, PSMB8, RASGRP2, PBOV1, RARRES1, SPACA3, OR10A4, ZMAT3, DLX2, PRDM8,
UGT1A6, LILRA1, S100A1, BBC3, MDGA1, BOLL, LYZL4, ECM1, COL4A3, ZACN, IL4, IRF8, FAM13C, KCNC2, TMEM125, RIMS1, ITGAM, MCHR1, ACER2, HLA-B, GOLGA7B, KIAA0408, BAX, MUC17, NT5C1B

Perturbed factor: TP53 (DataSet_03_365)
